Organism: Mus musculus
Source: Enrichr library RummaGEO DrugPerturbations 2025
Set type: genes differentially expressed after treatment with a drug or compound
Resource: https://rummageo.com/

Up-regulated or higher (220):
Abcc3, Ablim1, Acp7, Adora2b, Als2cl, Ankk1, Aqp9, Arhgap22, Arhgap27, Atg9b, Atp1b1, Atp1b3, Atp2c2, Atp6v1a, Bcl2l15, Bin3, Blmh, Blnk, Ca12, Capn1, Casp14, Ccdc9, Cd24a, Cdhr1, Cdsn,
Cemip, Chi3l1, CKMT1B, Cldnd1, CMTM2, Cnfn, Cptp, Crabp2, Dbnl, Dcaf4, Degs1, Degs2, Dgkq, Dhrs9, Diaph1, Dnase1l2, Dpp3, Duoxa1, Dusp22, Ehf, Enah, Endou, Epn3, Fabp5, Fam162a,
Fam43a, Fbrs, Fchsd1, Fhad1, Fhip1a, Frmd8, Galnt6, Galnt7, Gas1, Gba1, Gdpd3, Ggt6, Gjb6, Glrx, Gltp, Gpld1, Gsto1, Has3, Hbegf, Hif1a, Cpd, Hsd17b2, Htr1b, Ide, Igsf3,
Il17f, Il18rap, Il19, Il1rap, Il1rl2, Il36b, Il36g, Il36rn, Inpp5b, Irx3, Rbp2, Klf10, Klhl21, Klk11, Klk13, Klk7, Klk8, Klk9, Krt14, Krt16, Krt80, Kyat1, Leng8, Lpin3, Lpo,
Lypd3, Madd, Mall, Gck, Mapk14, Mapk6, Mast3, Micall1, Mid2, Mink1, Nab1, Nav3, Nbeal2, Nccrp1, Nkiras2, Nlrx1, Npepps, Pak1ip1, Pcdh1, Perm1, Pgk1, Pik3c2b, Pla2g4d, Pla2g4e, Pla2g4f,
Plbd1, Plcd1, Pld3, Plekhn1, Pnpla1, Ppard, Ppif, Ppl, Ppp4r1, Prelid1, Prickle3, Psca, Psen1, Ptk6, Ptprz1, Rab11fip1, Rab3d, Rabggta, Ralbp1, Rap1gap, Rbp1, Rdh10, Rgp1, Rgs20, Rnf144b,
Rnpep, Rnpepl1, Rps6kb2, Rptn, S100a8, S100a9, Sbsn, Sdr9c7, Sema3f, Sema4a, Sema4b, Sema4d, Septin5, Serpinb11, Serpinb12, Setd1b, Sh3kbp1, Slc10a6, Slc28a3, Slc2a1, Slc34a2, Slc35f5, Slc37a2, Slc5a1, Slc5a8,
Slc5a9, Slc6a8, Slc7a11, Slitrk6, Smagp, Smpdl3a, Snx11, Sprr1b, Sptlc1, Ssh3, Stap2, Stat3, Stk4, Susd6, Synrg, Tcf23, Tgm3, Tgm5, Them5, Tinagl1, Tjp1, Tlcd3a, Tmem125, Tmem229b, Tmem238,
Tmem63b, Tmigd1, Tmprss4, Tnfaip2, Tom1l2, Tprg1, Trex2, Ttc39a, Ttc7, Ube2o, Ube4a, Ugcg, Usp25, Wdr62, Zbtb7c, Zdhhc3, Zdhhc9, Zfp692, Zfpm1, Zmiz2

Down-regulated or lower (47):
Gpc3, Edn1, S100a10, Slc5a7, Ptn, Tagln3, Sema3c, Kcns2, Spry4, Cnn3, Egflam, Clic6, Foxo1, Stmn1, Nrcam, Pctp, Dkk1, Csrp1, Bmp4, Ankfn1, Sema3d, Bach2, Wnt10b, Ugdh, Tuba1b,
Ccnd2, Lmo4, Clec11a, Tceal9, Ecel1, Corin, KIAA2012, Arap1, Efhd1, Arhgef28, Cyp24a1, Fgl2, A4gnt, Cers4, Dync2i1, Ift57, Tmeff1, Alcam, Tuba1a, Mtnr1b, Ddr2, Lyg2

Set: GSE226452 1 V 0 IMIQUIMOD MOUSE
Study: GSE226452
